CKS1B
Homo sapiens, Harmonizome dataset LINCS L1000 CMAP CRISPR Knockout Consensus Signatures

CDC28 protein kinase regulatory subunit 1B. CKS1B protein binds to the catalytic subunit of the cyclin dependent kinases and is essential for their biological function. The CKS1B mRNA is found to be expressed in different patterns through the cell cycle in HeLa cells, which reflects a specialized role for the encoded protein. At least two transcript variants have been identified for this gene, and it appears that only one of them encodes a protein. [provided by RefSeq, Sep 2008] (NCBI Entrez Gene Database, 1163)

Link: https://ncbi.nlm.nih.gov/gene/1163
Set type: gene perturbation
Association: gene-gene associations by differential expression of gene A following perturbation of gene B
Measurement: gene expression by L1000 assay

Increased expression (249):
GNAS, FIS1, CADM1, MPPED2, SOX11, GRIA2, CYP4B1, TNS3, TGM2, CLGN, RNASE1, HMGCS1, GPC3, SFTPD, AUTS2, AKR1C2, SLIT2, IRS2, ALDH3A2, PDGFC, EPHX1, LYPD1, ASPN, TMSB15A, LIMCH1,
LRIG1, SC5D, COL11A1, VSIG4, HP, ZNF91, STK26, G6PD, PPP2R5E, CHD7, SFTPB, EFNB2, SFTPC, MET, UTP14A, PGC, ITGAM, TNNC1, RNPS1, LAPTM4B, DYNLL1, MSL1, PTS, GLS, FLRT3,
SH3BP4, MAFB, TM4SF1, TLE5, TCF4, POLR2D, MT1M, LEF1, TRAPPC3, AK1, PLK2, ANKRD10, LGR5, NR4A2, MS4A4A, ZW10, PFDN4, BTBD3, ID1, TPSAB1, TMEM185B, CPB2, C1QA, EIF4G3, AKR1C1,
RERE, CLIC5, PCDH17, GTF2IRD1, ADIRF, GUSBP3, ALB, ARHGEF12, PFN2, KLF9, RAC1, MBL2, LOC283683, CDH2, YTHDF1, CD163, GULP1, S100A2, MECOM, SLPI, KIF5B, KMT5B, MXRA5, GPX3, ZNF512B,
CUX1, TLN1, LDOC1, SLC26A2, ZIC1, MFAP5, MSLN, SFTPA2, BCAT2, KANK1, PDZD2, EPHA4, CAVIN1, HCFC1R1, AMOTL2, USP6NL, SMAD7, CCL4, SGCB, MGAT4A, TENT4A, LRP5, BACH2, RGS1, TIMM8B,
SIK1, FMOD, ABAT, BEX3, PPL, PON3, ZMIZ1, SPR, FAM110B, LMO3, CCDC88A, ARHGEF3, IQGAP2, ATP6V0E2, FOLR1, TACC3, SCARB2, ZNF12, ALOX5, PRDX2, HSD17B6, SERPINB8, MAGED1, PIGG, TIMM13,
CEACAM6, POGK, TSPAN4, PHACTR2, EML3, HPGD, CNN3, PSD4, NXN, CPVL, EPHA3, ANOS1, C1QB, CCDC86, XYLT1, DNAJC3, ENSA, MIR22HG, FOXO1, TIMP3, CES1, SLCO1B3, RC3H2, KRT18, SUV39H1,
REEP1, ORMDL2, SPRY1, KCNB1, LOC105375355, TWIST1, PLA2G1B, IGHMBP2, ZNF331, WASF1, CRTAC1, CFB, ATP5MG, NEAT1, AKR1C3, TSC22D2, DNTTIP2, ZFPM2, CCL2, KIF1A, MAGI2, MPRIP, TENM3, SOWAHC, NAA15,
KHNYN, PMEPA1, EGFL6, FRS2, GSTA4, SRPRA, TLE2, PRKCZ, ACP5, SEMA3C, DXO, SENP6, ADGRG2, SYNE1, ARHGAP44, EPB41L3, NPTN, NIT1, SNRPG, DCX, CREB1, SIDT2, LUM, NDUFAF3, CELP,
SLC48A1, KEAP1, KIF13A, TRMT112, MAP2, PCSK2, ATP5F1E, MAGEA3, COBLL1, RIN2, TASOR2, ANKRD11, CBS, PLXNA2, TAX1BP3, MOK, SPTAN1, PKM, COX17, ESF1, STC2, KRT7, NDUFB1, AHNAK2

Decreased expression (250):
TFF1, CXCL12, PROM1, TUBB2A, JPT1, IFITM1, LGALS13, ACTA2, GUCY2C, GABRP, CA2, S100A7, MAL, RARRES1, NHERF1, CEACAM5, WFDC1, LGALS3, MT1HL1, LY75, VNN1, CDKN1A, NUSAP1, MT1H, NUP85,
BAMBI, HS2ST1, MARCKSL1, NPEPL1, AK4, EPCAM, GALNT6, ADD3, H2AC6, ISG20, IL2RG, ITM2C, CSTA, TFF3, AOC1, CREB3L1, MT1G, MUC2, GRB7, OAT, PUF60, DMTF1, HEPH, TRIM22, CDKN1B,
DLK1, HPRT1, TNC, IGFBP5, CA12, S100A8, CLEC11A, HOXC6, IFI44, ISG15, MT2A, GRAMD1C, ACTG2, RAB25, KRT15, RCAN1, MDFIC, PLIN3, PLIN2, CPOX, SRPX, LGALS2, KYNU, LGALS4, NT5E,
DDX60, GTPBP8, CEP15, LGALS1, GMDS, KLF6, SERPINB3, ADM, MUC5AC, RMND1, CALML4, COL15A1, AKAP12, LYZ, GBA3, CRYBG1, PADI2, MZB1, TMEM176A, OGA, NDRG1, IRF7, SLC22A4, TADA2A, CD200,
MT1F, MSMB, NID1, ADA, DYNLT3, P2RX4, HTATIP2, LRP4, GNPTAB, SPINT2, DAXX, TXN, ACOT7, TRH, CAMK2N1, MYB, RGS10, SQOR, MAOB, TBC1D31, SLC6A14, CCL5, APOD, CLCA1, MCAM,
PDGFA, KLK11, CD3D, KRT5, SLC3A1, LHFPL6, DDIT4, SLC35A5, SELENOW, MTMR11, LEFTY1, TMEM38B, CEMIP, TMEM176B, DERA, LIMA1, MYO1C, PBLD, LLGL2, TFAP2C, BATF3, CIAO3, ARHGAP26, ATP6V1A, SMAGP,
TRIM14, PITPNC1, IDH2, MX1, ATG3, GSTZ1, GRAMD2B, SELL, BAG3, FSCN1, FDXR, IL15, TPM2, DHRS9, OCRL, FCGBP, EAF2, PLK1, HLA-DOB, SERPINE2, TSPAN12, CYP1A1, XBP1, CFD, THBS2,
F2RL1, IFITM2, CLDN7, RNH1, XPO7, KLK10, RAB40B, BTG1, NOL3, PRUNE2, RCBTB2, POLG2, TMEM63A, NPDC1, ZNF185, COL6A3, MRPL58, HTRA1, CYP1B1, ATP5PD, PAMR1, TGFA, FST, MICB, PHLDA1,
CD58, H2AC25, CMPK1, GSDMB, KRT14, ABCG2, SH2B2, HILPDA, MME, SPARC, TCN1, DCXR, DMD, SH3YL1, TYMS, ECM1, HAL, RSRP1, LCN2, AMH, PTPRN2, PDE8A, CCR7, FMO1, HEY1,
SERPINB5, CD3E, GCNT3, CASP10, SRGN, POU5F1B, IFI44L, ARMCX3, BIN2, CLDND1, TMBIM6, ANXA2, PRSS12, ENOPH1, GDF3, PSMD10, MGLL, TDP1, CARHSP1, GPA33, BLNK, MT1X, BBOX1, ASCL1, WIPI1
